Organism: Homo sapiens
Source: Enrichr library RNAseq Automatic GEO Signatures Human
Set type: genes differentially expressed between conditions of a GEO RNA-seq study

Up-regulated or higher (250):
COL5A1 DAP SLC25A10 YIF1A FLNA MYO1C GPC1 EXOC7 LRP1 FKBP8 CPSF1 PTK7 ELOB INPPL1 PYCR1 RIC8A CHCHD2 CHPF SLC25A1 RPSA ATP5F1D PHB2 CUL7 MAGED2 GRN
NNMT EHD1 CDK4 CNN2 MRPL38 EFEMP2 FDXR KDELR1 CSNK1D U2AF2 ARHGEF17 FAAP100 HLA-C TSC2 TKT TUBB SNTA1 COMMD4 SURF4 PHGDH PDLIM7 RPS29 GSTP1 LOXL2 MT2A
RPL15 ACTB TRPC4AP RPS16 NDUFB11 TUFM IFITM3 UQCRC1 GPS1 BSG P3H3 G6PD DYNC2I2 MRPL28 LY6E RPL8 NPPB RPL28 TECR COL1A1 PITPNM1 UBXN6 TSPO PLIN3 IGFBP4
CCND3 KLHDC3 PHPT1 DGCR6L SERF2 RPS2P5 LMCD1 CYC1 NME4 AKT1 AIP SLC2A1 CFL1 RPL9P8 SLC39A13 BGN SNRPB RAB1B GAMT FADS2 RAB34 MYL9 FLNB RPL10 CYBC1
TRIM28 PLXNB2 BCAR1 SKIC2 CORO1B RPL18A MAZ TPI1 FASN ERCC2 RPL36 PDGFRB PTOV1 SLC35B2 PPP1CA MYL6 DHCR24 ENO1 TNIP1 TK1 PFKL SLC25A6 PKM NELFE C19orf48P
GALK1 IDH2 MCM2 SQSTM1 OBSL1 VAT1 APEH RNH1 COL1A2 PNPLA2 VPS51 BOK ACTG1 EEF1A2 BCAM PSAP SLC7A5 RPLP0 P4HB BAG6 CSNK1G2 RPS3 FSCN1 HM13 ITM2C
NDUFS8 CNP GNB2 CPNE1 MRPL49 MXD4 FSTL3 FTL AJUBA CTSD TP53I13 FAU IER3 NME3 RPS5 GAPDH PALM MYBL2 RPS10 RPS3A SREBF1 HMG20B NT5DC2 RPLP1 GPX4
TP53 EPS8L2 RPL13A SCAMP4 LMF2 USP11 E2F1 TELO2 SERPINH1 PPDPF SLC2A4RG ERGIC3 MFGE8 SHMT1 THY1 AURKAIP1 QARS SHMT2 SEPTIN9 NAB2 ADRM1 UCP2 OAZ1 SPATA20 SCYL1
GSDMD CDKN1A MAF1 DYSF RUVBL2 TRAF7 EEF1D EEF1G TUBB4B RNASEH2C TLN1 LLGL1 RPL7A ALDOA PFN1 RPL29 CAPN1 TUBA1B RECQL4 HSPB1 LGALS3BP AHCY NDST1 MAGED1 MDGA1
EEF2 MCM5 SLC4A2 MT-CO2 LASP1 EIF3G ILK RPS11 GRINA TAGLN RPS2 SHC1 CD151 RPL18 BIN1 RPS19 ZYX ARFGAP1 NPLOC4 MED16 RPL35 MOV10 APH1A NDUFA11 BTBD2

Down-regulated or lower (250):
HECTD1, CCT6A, G3BP1, BNIP3L, HMGCS1, PANK3, LRPPRC, TOP2B, PLOD2, SYNCRIP, ATAD2, EIF3A, HSPA9, PAICS, ASPH, DST, TPM4, RPS24, TOP1, TFRC, RPL26, RAP1B, NUSAP1, USP34, DEK,
P4HA1, UTRN, MET, SMG1, PTPN11, KIF11, CALM2, PRKDC, PSMA4, YWHAQ, NUCLEOLIN, ADAM9, USP9X, GLIPR1, EIF2S2, NIN, UAP1, SF3B1, ALCAM, RAD21, HMGCR, SSR3, SACS, PALM2AKAP2, HMGB1,
SRSF3, MBNL1, PRKAR1A, NUCKS1, CSDE1, SERBP1, DDX1, CORO1C, ACSL4, SPTLC2, RPL6, GMFB, CDV3, TAOK1, HSP90AA1, GNAI3, PICALM, ANXA1, HNRNPR, RPS27A, SUPT16H, WDFY1, ECT2, XRCC5, UHMK1,
SET, FXR1, CHML, DNAJA1, RPL7, APP, MYOF, CLTC, HNRNPA3, TMOD3, DHX15, MAP1B, TGFB2, XPOT, TNPO1, PDIA6, HNRNPU, AZIN1, ANLN, RPL11, HSPA5, UBQLN1, TACC1, KIF5B, CAP1,
TXNRD1, NRIP1, HNRNPA2B1, CCT8, LDHB, CAV1, DLG1, MATR3, TRIP12, PSME4, RPS6, STT3B, FAR1, PAFAH1B1, CTNNAL1, NPM1, HNRNPA1, DYNC1H1, FSTL1, DDX18, MYL12B, ATP8B1, LIMA1, LPP, KTN1,
IL6ST, PIK3C2A, ITGB1, TEAD1, CAND1, CEMIP2, PLS3, SRSF1, SMURF2, IQGAP1, EEF1A1, TWF1, PSMD1, EIF3E, ANXA2, PRC1, GNG12, ARHGEF12, HSPD1, TCP1, KIF3B, RAI14, CHORDC1, CLIP1, CDC42EP3,
PSMC1, MACF1, SMS, FGF5, KPNB1, H2AZ1, CKAP5, MAPRE1, DDX3X, ACTR2, STAG1, CDK6, LMO7, COPB2, ERBIN, RPL5, AC013461.1, DCBLD2, NACA, IPO7, BZW1, OSBPL8, NCKAP1, RAB3GAP1, SEPTIN7,
CAPRIN1, MYO1B, CLIC4, AHNAK, CBX1, CCND1, SEPTIN2, CAPN2, TARS1, PCM1, TMEM123, GLO1, MKI67, CSE1L, CPD, CALU, TOP2A, RANBP2, IPO5, CEP55, KPNA4, RRM1, TRA2B, HNRNPH1, CNN3,
ZBTB38, OPA1, DHX9, PJA2, NAA50, YWHAZ, C11orf58, HSP90B1, NCAPG, PLCB4, LARS1, HSPA8, DLC1, PRRC2C, TM9SF3, ADAMTS1, KCTD20, PAPOLA, ARHGAP11A, EIF4G2, FRYL, HSPA4, BCLAF1, SEPTIN11, MAP4K4,
CNBP, ARL6IP1, CENPF, UBR5, COPB1, CD59, H3-3B, MBOAT2, RBPJ, CRIM1, CANX, CALD1, SLC38A2, EIF5, SRP9, ACTR3, ZNF664, SLC5A3, SMC4, KPNA2, LDHA, DDX21, RAB3B, CCT5, RCN1

Gene set: Hmc3 Ketamine 2R6R-Hnk 2S6S-Hnk GSE134782 6
Study: GSE134782
